Tet-Zfp36L1 Hours 24 GSE136181 1
Homo sapiens, Enrichr library RNAseq Automatic GEO Signatures Human

Study: GSE136181
Set type: genes differentially expressed between conditions of a GEO RNA-seq study

Up-regulated or higher (250):
ABLIM3, ABTB3, AC005077.14, ACHE, ACO1, ADGRB1, ADGRG1, AFAP1L1, AGRN, AHSP, ALDH1A3, ALOX5AP, AMOTL1, AMPD3, ANKH, ANKRD29, ANOS1, ANTXR2, ANXA1, ANXA8, ARAP3, ARHGAP22, ARHGAP6, ARHGDIB, ARID5B,
ASPHD1, ATP2B4, ATP9A, ATXN1, BACH1, BACH2, BCAR3, BEX5, BMPER, BTG1, C14orf132, C1QTNF1, C3, CACNA2D3, CAMK2N1, CAMK4, CASP1, CCBE1, CCDC71L, CCDC80, CCNA1, CD82, CDC42EP4, CDH13, CDYL2,
CH17-472G23.4, CHPF, CKMT1A, CLDN11, CNIH3, CNTN5, COL13A1, COL16A1, COL6A1, COL6A2, CPA4, CPVL, CR1L, CTD-3074O7.11, CYB5R2, DAB2, DAB2IP, DLK2, DUSP4, DYNC1I1, EDNRA, EFEMP1, EMP1, ENTREP1, EPHB1,
ESM1, ETV6, EXT1, EYA2, FAM167A, FAR2, FBN1, FCMR, FILIP1L, FLI1, FLRT2, FMNL3, FN1, FOXF2, FRAS1, FRMD3, FST, FUCA1, GALNT6, GLMP, GMPR, GPR68, GPX8, GRB10, GRIP1,
GSDME, HAS2, HCAR1, HCAR3, HLA-E, HSD3B7, HSPA12A, HTR7, HTRA1, IFI16, IGF2, IGFBP5, IGFBP6, IGFN1, IL13RA2, IL7R, ITPR2, JDP2, JPH2, KCNC4, KCNS3, KCTD15, KDM5B, KLHL29, KRT7,
L1CAM, LAMA3, LAMB3, LANCL3, LGALS3, LRMDA, MAML2, MCC, MGAT5B, MME, MMP16, MYO1B, MYO1D, MYRIP, NAP1L3, NAV1, NCR3LG1, NELL2, NEURL1B, NHS, NLRP1, NPAS2, NR2F1, NR2F2, NTNG1,
NUTM2B, OSCAR, P3H3, PAK3, PALM2AKAP2, PCDHGA10, PCDHGC3, PDCD1LG2, PDE4DIP, PDLIM1, PDZD2, PELI2, PGCKA1, PID1, PKP3, PLCL2, PLXNA2, PLXNB3, PMP22, PPARD, PPP2R3A, PRAG1, PREX1, PRICKLE1, PRLR,
PROX1, PTGER4, PTGFRN, PTK2B, PTN, PTPRF, PTPRK, RAB27B, RAC2, RHOJ, RIPK4, RND3, RNF144A, RNF152, RNF180, ROR2, RP1, RP11-603J24.9, RPS6KA2, RTN1, SDC1, SERINC2, SERPINA1, SERPINB2, SESN3,
SETBP1, SEZ6L2, SH3KBP1, SH3PXD2A, SH3RF3, SHISAL1, SLC22A15, SLC22A17, SLC2A3, SLC44A5, SLC4A3, SLC4A8, SLC6A17, SLFN5, SNAI2, SNAP25, SORCS2, SP6, SPECC1, SPEG, SPOCK1, SRGN, ST3GAL1, STEAP1B, SYNPO,
TBX3, TGFBR2, TGM2, TIAM1, TINAGL1, TLE3, TMEM164, TMEM71, TMEM98, TMSB15A, TOX2, TPCN1, TRPV4, TSPAN18, VAMP8, VEGFC, VEPH1, VLDLR, WFDC2, WNK4, XDH, ZNF439, ZNF503, ZNF703, ZNF804A

Down-regulated or lower (250):
VRK2 MCRIP2 TMC5 SLBP PDZK1IP1 UCK2 POLR3K DPYSL3 P2RX5 SEC14L1 RHOT2 PAM16 GRPEL1 EDIL3 TINAG SIRPA UNC13C SOX2 LRRN4 RIPK2 DLAT PLCH2 SCARB1 IGSF11 TNFAIP6
TMSB4X TSR3 SLC25A19 SH3BP4 RBFA GALNT14 ZBED2 NPRL3 MRPS28 TNFAIP8 ST6GALNAC4 POLR3G SLCO2B1 PKMYT1 EFNA1 ZFHX4 CIAO3 LETM1 CLEC4E PLCB4 SAA1 NCALD MPPED2 NT5DC3 CLDN1
ZNF257 PRSS23 PFKFB3 NCOA3 NEBL LMCD1 RASEF P3H2 TIPARP DOCK4 OCLN SLC29A2 BAZ1A MRPS34 PSG1 PNP WNT5B NTN4 USP25 PLS1 AXIN1 JPT2 PDE3B ZNF718 HSPG2
STAT6 PSG9 GRIN1 PPM1B COCH BMP6 NELFA TNFRSF12A CA2 GLS PRKAR1B CYFIP2 NUAK2 RASSF2 PGP DNAJA3 CPNE7 PDE11A SPRY4 SHB UBASH3B UBE2I MN1 FRMD4B ZNF239
PGAP6 NPNT EPHB2 ALAS1 PREX2 FBLN1 ATP8A1 DTD2 SNX9 RGS20 PEG10 OXCT2 ATP6V0C NEDD4 FASN RELL1 ADK MRPL28 SERPINE1 POLR1G SRM RPUSD1 ADGRA3 MYEOV WNK1
PRKAA2 KANK1 TEX15 OPLAH CCL2 RFLNB RHPN2 NETO1 CCDC88C HNF1B TM4SF18 ME2 SPTBN2 GARNL3 PADI2 PDGFB GSR ZNF598 NME1 RAB11FIP3 RRP9 MITF COBL ITGB6 SRSF12
GRIA4 STUB1 TRAP1 NOVA2 ATP6V0A4 CDC42SE2 SFXN4 DECR2 ARNT GRB14 SDHA SEMA3C NDST1 UNKL TELO2 NCS1 HDDC2 NUP210 MAP3K14 DPYSL2 PADI1 SPP1 KIAA0319 POLR3E SYNGR2
IRS2 F2RL1 GSTP1 PARD3 MALL METTL3 BEND4 NME4 NCKAP5 LAP3 PRMT3 SHANK2 SNRNP25 LYAR SLC35F2 PALD1 CTPS1 ANKRD2 KCNQ4 DOCK2 EEF2KMT TM4SF1 DCDC2 SH3BP2 STEAP3
ZNF320 SHH HOOK1 METTL26 PLEKHA7 CH507-9B2.5 PAX2 PYCR1 LUC7L RP11-1223D19.2 C8orf58 ZPR1 GLYR1 MYO19 ZNRF3 MRS2 MTARC1 LIPC PGAM5 RP11-574E24.3 CHTF18 GLDC HAVCR1 IGFBP3 MTCL1
SHC3 OSBPL10 RNPS1 FOXC2 AFAP1L2 NXN TNIP2 LAMB1 B4GALT4 PPME1 DOK7 HMOX1 CLDN16 CCDC86 VNN1 RAB40C MYC SDC2 KIAA1549 JMJD8 DNAJC6 TMEM170B ABCC4 SPNS2 TBC1D24
